Organism: Mus musculus
Source: Enrichr library SysMyo Muscle Gene Sets
Set type: genes differentially expressed in disease samples or models against controls
Resource: http://sys-myo.rhcloud.com/

Up-regulated or higher (113):
1700010B08Rik, 5033430I15Rik, 6430562O15Rik, 8030474K03Rik, Ajm1, Ankrd1, Areg, Arid5a, Arl6, Asb5, Atf3, Batf3, Bcar1, Bcl10, Bcl6, Blnk, Btg2, Ccl4, Ccn1, Ccn2, Cdkl4, Ch25h, Chrac1, Cited2, Coq10b,
Creb3, Ctag2, Dusp1, Dusp10, Dusp5, Dusp6, Eapp, Edn1, Egr1, Egr2, Enho, Ereg, Errfi1, Fem1b, Fgf22, Fosl1, Gadd45b, Rgs16, Grik4, Grm3, Habp4, Hbegf, Hhipl2, Insyn2a, Irak2,
Kcnn3, Klf2, Klf6, Lalba, Lamtor5, Ltv1, Maff, Mcl1, Mpdu1, Mrpl46, Mtmr10, Nbn, Nedd9, Noct, Myc, Nppb, Nr4a1, Nt5c2, Nt5m, Or13c7d, Or2c1, Or4c3d, Padi4, Phlda1, Pim3,
Plekhf1, Plekhg5, Plk2, Plut, Ppp1r15a, Pramel12, Ptger4, Ptgs2, Rmp64, Rpe65, Rps6kl1, S1pr3, Samd9l, Scn1b, Serpine1, Sgk1, Sh3bgrl, Shank3, Sit1, Slc1a7, Sphk1, Spink8, Srf, Sytl3, Tatdn1,
Tbrg4, Thoc1, Timp3, Tnfaip3, Tnfaip8l2, Tnfrsf12a, Trib1, Trmt6, Unc45a, Vbp1, Vmn1r65, Zfp281, Zfp511

Set: MGS1011 Murine C2C12 myotube 1h diff v 0h diff GSE16992
Study: GSE16992
